Gene set: NFE2L3
Organism: Homo sapiens
Source: Harmonizome dataset CM4AI KOLF21J CRISPRi Gene Perturbation Atlas
Set type: gene perturbation
Association: gene-gene perturbation associations by differential expression of gene A following perturbation of gene B
Measurement: gene expression by RNA-seq
nuclear factor, erythroid 2-like 3. This gene encodes a member of the cap 'n' collar basic-region leucine zipper family of transcription factors. The encoded protein heterodimerizes with small musculoaponeurotic fibrosarcoma factors to bind antioxidant response elements in target genes. This protein is a membrane bound glycoprotein that is targeted to the endoplasmic reticulum and the nuclear envelope. Pseudogenes of this gene are found on chromosomes 16, 17, and 18. [provided by RefSeq, Mar 2009] (NCBI Entrez Gene Database, 9603)

Increased expression (221):
TNFRSF13B, MUC5B, TMEM198, DSG3, ASB17, DIRAS2, MYOM2, GSG1, TMEM217, TMEM89, GJB1, TMEM191B, VTN, ZNF503, ZNF492, ADIPOQ, PON1, PGBDF, MYBPC3, AZGP1, C8orf48, C1GALT1C1L, MISP, TAS2R13, PCDHGA12,
MEIG1, RHOJ, ANXA2R, CD22, PITX3, PRG2, ZC3H11B, PASD1, STAP1, KIAA1755, CLEC14A, CRYAA, FAM181B, ITIH2, PRR29, LVRN, SLC22A9, GPAT2, PNLDC1, OR1G1, JOSD2, PNMA6F, GPR33, DNAAF1, FOXN4,
CEACAM8, TBC1D3L, SLC2A7, KLHDC7B, C1QTNF9B, LY6H, BGN, DDC, LITAFD, C1orf232, LOC124906010, ZNF593OS, SPAAR, FYB2, UBE2L5, ODAPH, CATSPERZ, HNRNPCL1, CSAG1, PRG4, PCDHB10, PCDHB11, DMP1, FOXD1, SPMIP7,
RAB44, SCARA5, MEP1B, SIX6, PTGDR2, TNFRSF19, ABCB11, MS4A13, GSC, PIWIL3, INSRR, ADGRG1, CACNA1S, UROC1, GOLGA6L4, HLF, GNG8, CALHM1, GLT1D1, TRADD, TRIM55, IRGM, PCDHGA2, WNT7B, KISS1,
WFDC8, C2orf66, KCNS1, SMIM22, A3GALT2, GAL3ST2, GPR12, SHOX2, EDN3, CEBPA, SERPINB3, KLK12, EPGN, FAM151A, MEPE, C10orf105, CCDC70, GOLGA8N, CRTAM, ITGAM, CHST5, KCNA5, CAPSL, SEL1L2, SST,
BDKRB1, SPHKAP, OTOP3, GPR62, PRTN3, UBXN10, SLC38A3, ITGA11, KCNH3, POTEF, NUTM2D, BATF2, SCN3A, TGM5, ST18, TEX35, LYZL1, PTCRA, IL32, GPR179, ECM1, SPRN, MAEL, TBC1D26, ZMYND15,
PIK3R6, SCIN, ZNF469, PPFIA4, ZBTB6, GAB1, ZNF704, NPY1R, DPH5, POMC, SLC25A27, REEP5, KLHL15, SIT1, KAT5, FZD4, H2BC14, TOP3A, KDM6A, ANKRD6, SLC27A2, SEC63, CEL, CASR, NEXMIF,
CHST1, PCDHB4, GMPPB, RAPGEF6, IFT70A, ATP7B, OR10G3, BIN2, FANCD2, RORB, SLC22A3, IRAK2, EID2B, RERGL, H4C13, KCNN4, HNRNPUL1, C2orf42, KTI12, ACLY, MAP3K12, ELAVL2, IMMT, NOTCH3, RAB31,
NEB, ZDBF2, TSPAN14, GNPNAT1, SMAD4, PCIF1, COL4A3, KIF21B, AGO2, KIAA0930, CEP164, PLSCR3, NDUFC1, TPO, GALR1, CWC15, PPP2R5D, ITFG2, CASP8, UBXN6, PLIN5

Decreased expression (89):
NFE2L3, ABLIM3, CD53, SLC22A13, CXCR2, SHE, HEPHL1, MFSD6L, CMTM5, FOXP3, TMEM45B, IFITM10, MPP4, TMEM184A, TPH2, CFAP47, MAP3K4-AS1, AANAT, SPON2, ERVFRD-1, ZNF98, ZFTRAF1, CHST7, CKAP2, RPS14,
ARRDC2, DDX21, FOS, RPL29, ANAPC1, CTIF, PLCL1, MMP25, FAM193A, CYREN, RAB3GAP1, C19orf38, ARHGAP39, PDCD4, BMP1, GRIA4, CCDC62, ALK, NUDT17, CHD5, SYT15B, PCP4L1, FOXA2, ADORA1, SYCE3,
CHRNB2, ASB14, ANKRD37, BHLHE41, CTDP1, SYCE1L, NR1I2, ABCB7, GMNC, WDR1, MAPK1IP1L, PGM1, PIP4P2, SNU13, MAP4K1, SRSF8, ACRV1, PTCHD4, SSRP1, HMCN2, RFC1, AXIN1, PLEKHA5, SPAG9, PMP22,
ORMDL2, UST, PRPF40A, TMT1B, ADAMTS20, SOCS5, SLC7A11, HSD17B12, GTF2H3, DENND2A, PTCH2, FAM20B, MAP1LC3B, COL21A1
